Perturbed factor: YBX3 (DataSet_02_153)
Species: Homo sapiens
Database: KnockTF
Method: differential expression after knockdown or knockout of a transcription factor or cofactor; direction is not given

Most changed genes, in the source's order (500):
ST8SIA5, CACNA2D4, AP1M2, RUNX3, SPATA21, EPB41L4A, MCTP1, ATP1A2, SLCO3A1, GCNT1, MAGED4, MAGED4B, CARNS1, CCL27, EVPL, CARMIL3, FHIP1A, PIPOX, MAN1C1, ZNF516, SPAG17, PLEKHA6, NECTIN1, ENPP1, DTX4,
LRFN5, SCUBE2, ADAMTS10, TG, RNF144B, NLRC5, PRUNE2, NPY1R, SLIT1, CLUL1, ISX, P4HTM, GBP4, LRP2, MYO1H, NKD1, MARVELD3, SCNN1A, ITGA6, MTUS2, DUOX2, DIP2C, TMEM40, HDC, FBN3,
ADAMTS17, RBMS1, KNDC1, PRKN, SCAMP5, PLPP3, ADAM22, CRB1, TRIM61, ZNF793, LOC93432, CYP4F3, RASGRF2, LRRC36, KLHL10, SLC7A7, LOC100240735, STAT4, CAGE1, MN1, TDRD6, HBB, LARGE1, DGKG, CPA4,
SYNE2, FHL1, LSP1, LRAT, LIF, TPRXL, SLC2A10, TRIM73, CFAP299, ZNF22-AS1, TBC1D3B, PARP8, PKD1L1, ADAMTS9, ZC3H11D, SLC4A5, MFAP3L, C12orf75, DUOX1, MAJIN, TNS4, FGFR1, CTNNA2, ABCA9, TNFRSF10C,
SLC38A3, TEKT5, EXD1, TNFRSF25, ELF3, TCF24, ASB16, PADI4, SLC26A9, LIAT1, PSORS1C1, MYO5B, KLF2, ARTN, MASP2, LRRC17, SATB1, GRIN3B, ZNF541, RELB, ZSCAN23, NECAB2, CHST5, PTPRN2, CASP4,
LOC100129138, DISP2, NR3C2, MYBPC1, UBTD2, SYN3, ITIH4, TAS1R1, CCDC154, COL28A1, GBX2, HES2, ABCB11, MYBPC2, ARHGEF26, EDA2R, FBLIM1, SGCB, IGFN1, S1PR5, CCR3, MGAM, CXCL1, TMPRSS9, ANKRD44,
SLC6A4, GAS2, KLRF1, ARHGEF10L, PRPH2, INCA1, IGF1, CCL2, DRC10, GJC1, TMEFF1, CATSPERB, NIBAN3, FGD1, ANKRD6, SLC26A7, AFAP1L1, PLA2G4D, SCN3B, OR1F1, CLCN4, CRB3, PLEK, FUT3, LAMB4,
CABLES1, DUSP15, TNFSF10, MYCBPAP, FREM1, GEM, TMEM140, IGF2, DNAH12, MTRNR2L8, TSSK4, MMP1, H1-5, SYT1, PPP2R2C, GNAO1, ZFR2, MCF2L, MYBPC3, CPM, CKAP4, CDK15, ATP6V1C2, BMP6, FGD5,
CLSTN2, SLC2A6, SH2D1A, TNFRSF4, MYT1, TBC1D29P, SRCIN1, CAPNS2, LGI4, EBF4, NLRP11, CXorf58, RSPH6A, VASH2, LRIG1, GJA1, CIMIP2A, TLX1, CCL3L3, SCARNA2, CFHR3, NPHS1, EFS, PDZK1IP1, ODAD3,
MYO1G, SERPINB5, ALPK3, TTC22, CLCA1, NRP1, TSPAN15, PTPRZ1, ATP8A1, GIMAP6, MSI1, TIMP4, C2orf81, BMP10, SERPINB8, WDR72, PRSS38, OCLN, YWHAH-AS1, DBIL5P, ADCY1, ARMC3, EPS8L3, MNX1, SLC35F3,
NRXN2, AEBP1, DLGAP1, FCGR3A, RAB17, LRATD2, STOX1, USHBP1, RBMXL2, ZNF843, OR8G1, RUNX2, GOLGA7B, C2orf78, OAZ3, MINAR1, FMO5, GRAMD2A, SPINK5, PBX1, ADAM28, ANO2, EPHA8, CARMIL1, RAPGEF4,
ESR1, UPB1, BIRC7, B4GALT6, LDB3, BTN1A1, CD101, SPTBN5, FRAS1, IFIT5, ANKFN1, CFAP157, KIF26B, GGN, UNC5C, ZFP28, ARHGEF35, MUC12, MYBPHL, SYCE1L, ARHGAP23, SSH3, PIK3C2B, PKD2, ATP13A4,
MBNL3, SPATA6, TKTL1, ZNF385B, NPHP1, PCDHGB1, LOC100294362, CHST15, PGLYRP4, EPDR1, NID2, RGS9, TGFBI, CSGALNACT1, LRRC2, HTR4, CASC2, PNPLA1, SAMD11, GJA5, INHBE, PMFBP1, PLSCR2, SLC25A34, TNFSF12,
PLXNA2, CHAC1, ARHGAP10, RSPH1, C16orf86, FAS, GARIN5A, CT47B1, FAM41C, TWIST1, VRTN, RNLS, NEU4, LRRC25, GTF2IRD2, RNF125, SPOCK2, CRYBG1, CYTIP, SH3BP4, ANO1, CHRM3, ADCY10, NUP210L, SPARCL1,
JAZF1, TMPRSS15, ADRA1D, SYNPO, RAB40A, NLRP6, C22orf23, ABHD1, DZIP1L, IGDCC4, MUC4, GALNT3, ZNF540, ETV7, SLC4A8, SCGN, ZSWIM5, MTNR1A, SIRPB2, MEI1, ARHGEF5, DNAI7, NKX3-1, BST1, SNORC,
PDZD4, SGCG, HOXA1, KCNMB4, ANKAR, MARVELD2, NFASC, SLFNL1, RYR2, FMN1, SEMA4D, ALOX12, EML5, NHLH1, GPR132, CDH1, TSNAXIP1, NLRP3, SPATA13, CKM, ADCY6, FAIM2, NCCRP1, KIF17, WFS1,
COBL, LGALS4, ROPN1L, HYI, PIGY, GNA15, SPMAP2, SIGLEC10, SLC5A11, SHANK1, GPR155, NOS1AP, DNMT3L, LINC03124, HHIPL2, SYNM, TPD52, TMEM106A, USP43, DYNC2H1, BATF, SGK3, GJC2, MIA, RIN3,
TRPV6, FAM78B, DCST2, PDLIM2, SH2D1B, RAB30, SLAMF6, BICDL2, TBC1D10C, LGALS3, LY6G5C, LAMC1, NBL1, DNAJB5, IKZF2, LIMS2, PCYT1B, SULT2A1, CPE, GABRR2, PCDH12, WWC1, CNTN3, IL18R1, PAPPA2,
PGF, MYH11, TMTC1, DSC3, DAGLA, ETS1, HAVCR2, ITGA7, CAPN11, ALDH1L1, DPYSL4, ZBTB8A, SGMS2, ITGA2, DEPP1, A2ML1, UGT1A6, ANKRD33, SERPINF2, CSPG4, GPC5, NKPD1, RTKN2, ASCL2, DNAH2,
HTR7P1, SBK1, SH2D5, MYH6, PEG3, PRSS50, KIF4B, PALM2AKAP2, CCDC102B, L1CAM, FRMD6, SLAIN1, SECTM1, BACH2, S100A5, EPAS1, IL6, CHD5, TMEM117, ACE, FGL1, BIRC3, IQCN, ANKDD1A, FSTL4
